CPC005 PC3 24H-pac 1-10.0
Homo sapiens, Enrichr library LINCS L1000 Chem Pert

Set type: genes differentially expressed after treatment with a drug or compound
Resource: https://clue.io/

Up-regulated or higher (157):
AASS ABCF2 ACTL7B ACVR1 ADAMTS7 ADCY2 ADH5 ADRA2A AK2 AKT1 AMDHD2 ANP32A AP2S1 AP3D1 AP3S2 APMAP APOE AQP1 ARHGAP19 ARHGAP22 ARHGAP25 ARHGAP35 ARHGEF15 ASPN ASRGL1
ATP11A ATP1A1 ATP2B1 ATP5F1D ATXN10 AURKB BAP1 BCR BIRC2 BTD BTF3P11 C11orf71 C5 CA4 CACNG4 CACNG5 CAPRIN1 CASP6 CBLL1 CCDC106 CCDC25 CCDC33 CCDC40 CCHCR1 CCL25
CCR9 CD55 CDC42EP1 CDC5L CDK12 CDKN2D CENPS CEP76 CHRNA4 CHRNG CILP CLDN18 CLIP3 CNPY2 COCH COL1A1 COPZ2 CPD CRLF2 CROCC CST8 DCAF11 DCP1A DCPS DLEC1
DNAI2 DPY19L1 DPYD EDEM3 EFCAB11 EIF1AX EIF2S2 EPAS1 EPB41L2 EPOR ERLIN1 ESR1 FAIM FAM149B1 FBXL12 FERMT2 FLJ42627 FOXRED2 FSTL3 GABRA3 GABRB3 GADD45B GHR GNAI2 GPR22
GRM5 GRN GYPA GYS1 H4C4 HEMK1 HIC2 HLA-C HLF HNF4G HSD17B11 HTT IFT122 JPT2 KBTBD2 KCNJ3 KIF2C LAMA2 LIMS1 MNAT1 MPIG6B NFATC3 NKAPD1 NOSIP NOTCH1
NUDT21 OR2B2 OXA1L PAX4 PDGFRA PKP3 PLCE1 POU5F1P4 PTN PTPRF QTGAL RAP1GAP RENBP REX1BD RHO S100A13 SIRT3 SLC5A6 SMC1A SMNDC1 SORBS3 STIMATE TBXA2R TRAPPC3 TSEN2
TSKU UBE2C UBQLN2 VAV3 VWA7 WASHC3 ZC3H7B

Down-regulated or lower (64):
ACAA1 ACOT7 ADH1B APBA2 ATP2B2 B9D2 CABIN1 CAD CCNI CDC16 CDC6 CDK7 CEP104 CNOT4 DICER1 DNAJB6 DPP6 DTNA EED EIF2B1 EPRS1 EXOSC2 FKBP4 FOXA2 FYN
GABRE GNAL GP2 GPRASP3 GPX7 GRAMD4 H3-3B HIF1A HIF1AN HSPH1 ID3 ID4 IFT122 IKBKE KIAA0509 KIF18B KNG1 KTN1 LILRB3 LPGAT1 MAPKAPK2 MELK MRPL19 NPAS2 NPRL3
NR2E3 NRAS OXCT1 PAICS PFKL PVR RASA1 RPN1 SOS2 STAT5B TCF12 TMEM242 TOMM34 TRIB1
